# Understanding Cooperation Tal1 Leukaemia GSE98899 1

Organism: Mus musculus
Source: Enrichr library RNAseq Automatic GEO Signatures Mouse
Set type: genes differentially expressed between conditions of a GEO RNA-seq study

Up-regulated or higher (250):
Abce1 Acsl5 Adgrl1 Alg8 Alox5 Angpt1 Anp32b Anp32e Ap2m1-ps Arhgap11a Atad2 Atad3a Atad5 Atic Atp5me Rad54l Birc5 Bop1 Brca1 Bub1 Bub1b C1qbp Cad Cbx5 Ccna2
Ccnb1 Ccnd2 Ccnf Cct8 Cd48 Cdc45 Cdc7 Cdca7 Cdca7l Cdk1 Cdv3 Cenpe Cenpf Cetn3 Chaf1a Chek1 Cip2a Cks2 Clspn Cox7b Coxfa4 Ctps1 Dctd Ddx1 Ddx21
Deptor Cit Dlgap5 Dna2 Dnmt1 Dtl Dtymk Dusp6 Dut E2f1 Ebna1bp2 Eif3a Eif4a-ps4 Eif4a1 Eif4e Emilin2 Erdr1x Esco2 Espl1 Exo1 Exosc2 Fam111a Fasn Fbl Fgd2
Fignl1 Foxm1 Ftsj3 G3bp1 Gapdh Gart Gcsh Gins2 Gm10052 Gm15500 Gm15542 Gm2223 Gm4332 Gm8186 Gm9531 Gm9761 Gmnn Gnl3 Gnptab Gpatch4 Gtf2f1 Heatr1 Hells Hint1 Hirip3
Hmgb2 Hmgcr Hmgn2 Hmgn5 Hnrnpa1 Hsp90b1 Hspa4 Hspd1 Hspe1 Idi1 Ifrd2 Il2ra Incenp Ipo5 Ipo7 Khdc1a Kif11 Kif15 Kif20a Kif23 Kifc1 Knl1 Knstrn Kpnb1 Lig1
Lmnb1 Lmnb2 Mad2l1 Mcm2 Mcm3 Mcm4 Mcm5 Mcm6 Mid1 Mis18bp1 Mki67 Mns1 Ms4a2 mt-Atp8 Mthfd1 Mthfd2 Mybbp1a Nap1l1 Nasp Nat10 Ncapd2 Ncapg Ncapg2 Neil3 Nme2
Noc2l Myc Nolc1 Nop2 Nop56 Nop58 Npm1 Nsun2 Nucks1 Nucleolin Nuf2 Nup205 Nusap1 Pa2g4 Pbk Pclaf Pcna Plk4 Pola1 Pold1 Pold2 Pole Polr1a Polr1b Ppan
Ppia Pprc1 Prim1 Psat1 Racgap1 Rad51ap1 Ran Ranbp1 Rbl1 Rbm3 Rexo2 Rfc5 Rgs1 Rgs13 Rnaseh2b Rpl10a Rpl11 Rpl12 Rpl14-ps1 Rpl22l1 Rpl35 Rpl41 Rps12l1 Rps23-ps1 Rps25
Rps27a-ps3 Rps6-ps4 Rps7-ps3 Rrm1 Rrm2 Rrp12 Sdad1 Sfxn1 Shcbp1 Shmt2 Slc16a1 Slc16a6 Slc29a1 Slc43a3 Slc7a1 Smc2 Smyd2 Snrpd1 Snrpe Sox13 Spag5 Spc25 Spred2 Ssb Ssr4
Stil Tacc3 Taf1d Tcerg1 Tcp1 Tfdp1 Timeless Tipin Tmpo Top2a Tpx2 Tsr1 Tuba1b Uhrf1 Umps Ung Usp1 Utp20 Wdhd1 Wdr43 Wdr75 Wdr76 Xpo1 Ybx3 Zgrf1

Down-regulated or lower (250):
Nwd1 Snx29 Slc20a1 Ssbp2 Ccng2 Ccdc28a Cdyl2 Zfp182 Plekho1 Gm42857 Abca1 Tbc1d4 Map3k12 Trim46 Mturn Mroh1 Ahnak Wdr31 Rundc3a Lmbr1l Mfng Sipa1l1 Gpr107 Slc25a27 Abtb1
Grina Hdac5 Tbc1d17 Orai2 N4bp2 Pde2a Calcoco1 Trps1 Ramp3 Pkd1 Lca5 Cerk Efhc1 S1pr1 Dyrk1b Card6 Pgr Pheta1 Abhd4 Ccl4 Inpp5k Gm3052 Numbl Tmem38a Ypel1
Tle2 Ryr3 Kdm7a Tecpr1 Slc7a2 Irf2bp2 Sema6c Mylip Trrap Mtrnr2l7 Ccnj Itk Plscr4 Hectd4 Six4 Usp35 Gramd2a Hbp1 Ighm Pde1b Scai Cds2 Mif4gd Ampd1 Ttll3
Kifc2 Insl3 Garin3 Slc43a2 Fndc1 Sytl1 4833420G17Rik Pcmtd2 Pkd2l1 Carns1 Pomt1 Ptger2 Jun Ip6k1 Ssh3 Dgka Lims1 Usp3 Slc34a3 Madd Fhip2a Mon2 Smox Lztfl1 Fam227a
Nr3c1 Csnk1e Eya2 Pnpla7 Ypel3 Syn2 Pbxip1 Prex1 Map1lc3b Ptov1 Peli1 Ranbp10 Slc25a51 Cdip1 Ralgps1 Scart1 AC109138.1 Acox1 Ikbkg Lingo4 Trp53inp2 Slc17a5 Phyhd1 Acss2 Rnf166
Thbs1 Zfp644 Dhrs3 Six1 Nsd3 Stx5a Klhl24 Znrf1 Spo11 Gbp11 Kif21b Slc36a1 Heatr6 Jak1 Cbx7 Gbp4 2610008E11Rik Pde3b Pnpla6 Zfyve28 Ski Cracr2a Ldlrap1 Bcl6 Irf9
Tdrd5 Abcc10 Ccr9 Soat1 Stambpl1 Rasgrp1 Enthd1 Kansl1l Pim2 Ubxn11 Dhx58 Fbxl20 Clec2i Mapk6 Il17rc Sbf1 Slc38a6 Sgip1 Itgb3 Zfp773 Gbp8 Crebrf Banp Lpcat2 Itgae
Mxd4 Rab3gap1 Fam117a Eno3 Snx13 Dnai7 Marchf2 Il10ra Accs Sh2d3c Mtcl2 Nsmf Ulk1 Neil1 Ccdc157 S100a8 Adamts10 Tctn1 Pisd-ps1 Ccdc125 Ptpn14 Cdh24 Abi2 Clec2d Lime1
Stk11ip Robo3 Sytl2 Gse1 Mmp23 Noct Fndc9 Sbsn Gramd1a Foxred2 Ccl9 Syne1 Igf1r Arhgef18 Rere Arhgap45 Dcaf6 Sft2d2 Skil Smpd2 Zfp746 Nbeal2 Mill2 Fam78a Uck1
Hdac9 Dgkd Rasa4 Bmf Mprip Dtx4 Acox3 Eeig1 Atosb Tnfrsf26 GM10040 Dlgap4 Fmo1 Serpini1 Gm28035 Meis3 Letm2 Flcn Tbx6 Ldlrad4 Il11ra1 Cnbd2 Scarb2 Ms4a6b Satb1

Study: GSE98899
